Gene list: BRD-K40175214_torin-1_LNCAP_3_h_3.33_um
Species: Homo sapiens
Database: Harmonizome dataset LINCS L1000 CMAP Signatures of Differentially Expressed Genes for Small Molecules
Set type: small molecule perturbation
Association: gene-small molecule associations by differential expression of gene following small molecule perturbation
Measurement: gene expression by L1000 assay

Increased expression (36):
1060P11.3, ACTG2, AGL, ARG2, ARID5B, CHI3L1, COQ8A, CRISPLD2, DCN, DLK1, DPP4, GADD45A, GBP2, GPATCH8, IL6ST, KLHL21, NBR1, NPC1, PDGFRA, PEG3, PLA2G2A, PLAT, PLPP3, RPL36, SERINC5,
SFRP1, SNX10, SPARCL1, SPP1, SRPX, STON1, SYNM, TLR4, TNFSF10, TPD52, TXNIP

Decreased expression (29):
RPL31, CDC25A, GSTP1, CXCL1, PSPH, CEACAM6, TXNDC9, IGKV1-5, SIK1, PON2, AREG, HIC2, IGKV4-1, TPBG, VCAM1, TCF4, EFNB2, NR4A2, CXCL5, HBEGF, WFDC2, PCLAF, FKBP1B, MAT2A, DDIT4,
ANXA3, ADIRF, PLK2, SLC7A11
